Gene set: GSE109285 Mature-OE-vs-OE-ExpressPDX1 Mm
Species: Homo sapiens
Database: Enrichr library Diabetes Perturbations GEO 2022
Study: GSE109285
Set type: genes differentially expressed in disease samples or models against controls
Resource: https://appyters.maayanlab.cloud/#/Gene_Expression_T2D_Signatures

Up-regulated or higher (168):
CRYBA2, PSAPL1, F2, PSMG3, HYDIN, DNAAF19, APOA1, DRC1, NAT1, GALNT2, TYRO3, HSD17B3, LPL, CACNG8, TM6SF2, ITPKA, LAMA5, LAT, LMCD1, THBD, EPHB4, BMP2, ANG, LRTM2, DPT,
CLDN11, ATOH8, RAB29, PTRH1, NAALAD2, SPDL1, ZMYND10, NR4A3, TRNP1, AGER, GNRH1, CCDC3, NRXN3, SEC14L2, SLC12A1, EFCAB5, NPM2, GFRAL, LCAT, CTHRC1, SLC23A3, TMOD4, TEX26, SNTG2, HEYL,
LENEP, ID1, MAS1, TTLL2, CPXM1, CCDC89, ANGPT1, KCNIP2, HCAR2, SPATS2L, CD40LG, EDN3, ASCL1, MORN5, ADAMTS1, SLC24A3, STAC3, SPATA33, ALPL, C7, ZFP69, CITED1, STAT4, BMX, LAX1,
TNFRSF4, KRT77, GSTO2, SLC1A4, NMB, GPC6, CD3G, CDT1, CHRDL1, TMEM265, METRNL, NUDT22, KIRREL2, UPK3A, DAB1, AARD, ACE2, FGB, GABRR2, DDC, OGN, UMODL1, AVPR1B, ALB, FAM24A,
ITIH2, RGS6, CAV1, CXCR5, PPP1R36, LSM5, MAP6D1, FOXP3, LAMA2, CAV2, AFM, AEBP1, ANKRD34C, COX6A2, WDR55, HHATL, NGF, PGAM2, DDI2, GFRA3, CFAP52, ITM2A, FGFR3, CIMAP3, ADAM32,
GSTA4, STC2, PGM5, PLA1A, FBLN5, FMO4, MBL2, SERPIND1, STAC2, TMPRSS11F, THBS4, PKDREJ, USP43, RARB, CIMIP2B, ATG9B, CORIN, MYC, AMDHD1, MND1, UBE2QL1, CD6, DND1, CACNG5, GRHL2,
NPB, RDM1, PAPOLB, PKD1L1, ITGB7, ADAMTSL1, TTR, CES5A, HES1, SLC17A4, RASGEF1C, DDX4, GLS2, MMP13, EGFL8, GRHL3, FBXO24, NPC1L1

Down-regulated or lower (198):
ADORA2B, ADRA2A, AKAP6, AREG, ASGR1, ATP13A5, BACE2, BCL2L14, BMP1, CABP7, CACNA2D3, CAPN11, CATIP, CCDC33, CCDC85A, CCL17, CD244, CDH23, CDH24, CDH4, CDH7, CDX4, CHL1, CHRM3, CLSTN2,
CLU, CNTN1, CNTN4, CNTNAP2, COL19A1, COL4A5, COL6A6, CORO6, CPB2, CRISP2, DCLK1, DEFB1, DGKI, EFEMP1, EMID1, EMP2, EPHB1, ERBB4, ESM1, F13A1, F5, FAM107A, FAM151A, FCAMR, FER1L6,
FGF5, FGL2, FHDC1, FREM2, FRMPD4, FSTL5, G6PC2, GABRA5, GAD2, GAP43, GATM, GCNT1, GK, GPC5, GPM6A, GPR158, GRM1, GRM8, GRPR, HAUS4, HEATR4, HS3ST5, IAPP, IER5, IGFBPL1,
IGSF1, IL1R2, INHBA, INPP4B, IQGAP2, ITGA2, ITGA6, ITGB8, ITIH1, KCNC2, KCNIP1, KCNIP4, KCNMB1, KCNV1, KCTD8, KLHL14, KRT80, LANCL3, LGALS12, LMO3, LONRF3, LRRC3B, LRRN2, LRTM1, LYPD6,
LYPD6B, MAGEB16, MAGEE2, MAPKAPK3, MATN2, MC4R, MCHR1, MEF2C, MLXIPL, MNX1, MROH7, MUC4, MYO18B, MYO3A, MYOM3, NETO1, NRK, NTRK2, NYAP2, OAS2, OCA2, OLFM4, OTOL1, PAPSS2, PCDHA12,
PDE1B, PDE7B, PDX1, PDYN, PGR, PID1, PLD5, PLPPR1, PPP1R1A, PPP1R3D, PRR16, PRUNE2, PTN, PTPRM, PYY, RBP3, RGS11, RNF182, RYR3, SATL1, SCEL, SDK2, SEZ6L, SGCZ, SHANK2,
SHISA2, SHROOM4, SLC15A2, SLC22A4, SLC22A6, SLC35F4, SLC39A8, SLC4A10, SLC5A1, SLC5A9, SLC6A19, SNCA, SNCAIP, SNTG1, SRCIN1, ST8SIA2, SUCNR1, SYNPO2, TAC1, TAGLN3, TH, TMC3, TMEM132B, TMEM154, TMEM200A,
TMEM217, TMOD1, TMPRSS7, TNFRSF21, TPH2, TRIM75, TRPM3, TRPM5, UBE3C, UGT1A9, UNC13C, UNC5B, USH2A, VAV3, VCAN, VLDLR, VSIG1, VSNL1, VSTM2B, WFIKKN2, WNT5B, WSB1, ZFP57
